Organism: Homo sapiens
Source: Enrichr library LINCS L1000 Chem Pert
Set type: genes differentially expressed after treatment with a drug or compound
Resource: https://clue.io/

Up-regulated or higher (83):
ABCD3, ABCF2, ACSF2, ADCK2, ADCYAP1R1, ADD3, AKIRIN2-AS1, ALDH1A3, AMDHD2, APEH, ARHGAP19, ARHGAP28, ARHGEF10, ART3, ASAP2, ATP6V1D, BMP15, BPESC1, CALCA, CCL17, CCR1, CCSER2, CD68, CEP104, CLDND1,
CLEC16A, CLN8, CLTB, CNPPD1, COL4A3, CR2, CRHR2, CYP1A2, DR1, DTNA, EBNA1BP2, EIF4E, FGA, FOXM1, GAS2, GRIP2, HAVCR1, HTATSF1, HTR3A, ISG20L2, ITGA2B, ITGB2, KNL1, MAP2K2, MEIS3P1,
MTMR7, NBR1, NCR3, NEUROG3, NOL7, NOP14-AS1, NOX4, NRIP1, POLR1HASP, PRPF18, PSMA7, RABGAP1, RASA1, SMYD3, SNHG20, TCF20, TIAM1, TMEM144, TPI1, TSR3, WFDC8, XYLB, ZNF839, ZNF84, ZNF93,
ZNHIT1, ZNRF4, ZP2, ZRSR2, ZSCAN12, ZSCAN16, ZYX, ZZEF1

Down-regulated or lower (159):
ABCA2, ABCF2, ABR, ACAT2, ACOX3, ADAM17, ADAM5, ADCY9, ADM, ADRB2, AGPAT1, AGPAT4, ALCAM, ALDH9A1, ALDOA, ALOX5AP, ANK1, ANKRD12, APMAP, APOC4, APOE, APOOL, ARFGEF1, ARHGAP11A, ARHGEF18,
ARID4B, ARSD, ASIC2, ASMTL-AS1, ASRGL1, ATG9A, ATP11A, ATP2B2, ATP6V0C, ATP6V0E1, ATP6V1C1, BACE2, BCLAF1, BHLHE40, BMP3, BMP7, BTBD3, CA4, CACNB1, CALM1, CASP3, CAV1, CCDC106, CCDC25, CCDC81,
CCHCR1, CCL18, CCL5, CD163, CD33, CD81, CDC14B, CDH6, CDHR1, CEP57, CEP83, CERS4, CLCN7, COL8A2, COPS7B, COPS8, CREB1, CREB3L1, CREBZF, CROCC, CRYBB2P1, CTNND1, CXCR3, DBP, DDT,
DECR1, DLEC1, DOCK6, DUSP3, DUSP4, EBP, EHMT1, ENPP1, EPHB3, EPS8, EXTL1, EYA2, FDFT1, FKBP15, FNDC3A, FOS, FRY, GABBR2, GAPDH, GART, GH1, GRM2, GYS1, GZMA, HDAC6,
HDC, HGFAC, HIVEP2, HLA-DRA, HLF, HLTF, HMBS, HMGCR, HS2ST1, IFNA2, IL1B, INPP1, ITGB3, JADE2, KAZALD1, KBTBD2, KHDC4, KPLCE, LAMA3, LINC01558, LSR, MAPKAPK5, MAPKBP1, METRN, MFSD1,
MICALL1, MNAT1, MRPS16, MRPS2, NFE2L2, NPBWR2, NPRL2, NR2F6, NUP188, OR10J1, PAK6, PGRMC1, PIN1, PLA2G4A, PMP22, PMPCA, PNLIPRP2, PROM1, PSME2, RAI14, RARB, RBM15B, RBM6, REX1BD, RSRP1,
RXYLT1, SLC25A14, SLC25A16, ST3GAL6, TPD52L2, TSPAN6, TXNL4B, USP1, ZNF586

Set: CPC006 NCIH508 6H-sb 225002-11.1
